Organism: Homo sapiens
Source: Harmonizome dataset LINCS L1000 CMAP Chemical Perturbation Consensus Signatures
Set type: small molecule perturbation
Association: gene-small molecule associations by differential expression of gene following small molecule perturbation
Measurement: gene expression by L1000 assay

Increased expression (200):
CAMK1D, HPSE, SLC1A4, ZFYVE21, CARMIL1, ARL14, ULBP2, BCL10, ZNF706, DPYSL2, LGALSL, PDPN, SPTLC2, USP33, MAGT1, CYP27B1, PPARD, TIMP2, NAA10, PSMG1, MEF2A, OAZ1, ENPP2, JAM2, HMGCS2,
DMTF1, SSR4, FKBP14, SH3BP5, PRSS3, ACAA1, TNXB, FDPS, SPSB1, OSBPL2, TRIM15, SLC8B1, ATP6V1H, CLASRP, UTRN, SIVA1, ATXN3, HSD17B7, R3HCC1L, DNAJC6, IL1R2, CYP46A1, DNTT, POLR2J, TSC22D3,
HESX1, HCCS, PI4K2A, ACVR1B, RETSAT, EPS8L3, PDIA5, DLST, CHRNA5, TST, AP1S1, GNS, FBXO38, ZNHIT1, LRRFIP2, FER, GATA6, FBLN5, SYK, ZDHHC14, MAFB, ARHGEF3, YIPF5, LDLR, STX12,
GCC2, JPT1, PRDX6, TMEFF1, COASY, PDE2A, LY6H, HAPLN1, BTNL8, MEP1A, GINS4, IL22RA1, BNIP3L, ANTXR1, POLR2J2, SCN3B, EDC3, TRIM25, LGALS4, HADHA, HSD17B2, ACSL1, SLC31A2, SPATA2L, ID2,
TMEM59, MGST3, RNFT1, SERF2, CTSA, SPAG9, ALDOC, DAB2, LPCAT3, NUMB, HERPUD1, DGKA, LAGE3, EPPK1, SPINK1, C3orf52, CNIH4, TOM1L2, DLL3, RNF13, PTPRR, AACS, L1CAM, TNNI3, KRT20,
MIR22HG, ACOT7, DHCR7, LPIN1, CDK5, TSEN34, SDF2, MAGEC2, MTERF4, TGFBR1, MARCHF3, MAST3, ZNF654, MCL1, GABARAPL2, FKBP5, OPTN, CTTN, CLN8, SI, FBP1, PQBP1, CIDEA, PNMA2, RAD9A,
KLHL7, ACOT8, SLC6A2, MOAP1, LINS1, SNX11, GATA4, MAP1LC3B, PDCD6IP, CLDN18, SIGLEC7, COQ8A, NANS, PSMA5, ADAM15, SKAP2, NRBF2, TRAM1, PGBD5, SOD1, RADX, ATP6V0B, RUFY2, GNAI2, ADIPOQ,
KLF6, FLNB, CDKN1C, PEX2, IRAK4, ZNF557, HIBCH, ITGB6, CRYBG3, DONSON, MYOM2, ERG28, MPC1, RAB1A, PPP4R4, SLC17A5, DGAT1, GDPD2, CDHR5, TOB1, NDFIP1, TMEM164, HSPBAP1, TMEM50B, LMCD1

Decreased expression (180):
TNF EGOT TMEM121 THAP12 CDK8 ARHGEF17 CDK2AP1 PDS5B KEAP1 B3GAT3 IFT88 ZIC4 GPR162 KCNA5 PRSS23 CARD9 FES MTPAP CHRD SLC11A2 SIPA1 PTEN KCNJ12 DDX47 ALG8
CCL4 PIGQ ZCWPW1 ATXN10 B3GALT4 CYP24A1 NOL9 ADNP2 KBTBD4 LTF VWA1 TESMIN BICRAL S100A9 TRIM13 AOC4P C3orf18 ENPEP SALL2 GSTCD TP63 MAPK6 EMSY RNASEH2B DNAI7
NKG7 CTF1 THNSL2 NSD1 TMEM35A HHAT KCTD14 WSCD2 NTS MYO1F KPNA3 RELN FMO3 RFX7 CAPN1 AZF1 KCNC2 POLD3 IL2RB GM2A PHB2 ZBTB22 FASLG PPP4R1 MGAM
LCN2 ASIC1 ZNF280D MALT1 FLNC SACS HNRNPUL1 GZMH KIF20B TMEM80 ABCB11 ILF3 S100A7 NID2 LRCH1 H2AX PARP8 KRT13 TAF5L MICU2 JHY NMBR MEPCE VPS35L BIN2
GATA2 PDZRN4 ANP32E PCBP4 PATZ1 MRPS27 PDE4A S100A8 ZNF692 ORAI3 IGFBP1 LMNB2 ASPSCR1 PRC1 SENP6 ENTR1 KANK1 ALDH3A2 IFITM1 SPIN2A TBX21 WEE1 YJU2 NRSN2 PLIN2
PLEKHA4 NCR3 ZNF750 MLPH IFITM2 MMP9 PFN2 GSAP STATH APBA2 SLC22A17 MYF5 LTB RPA4 OR7C1 CXXC4 ZMYM4 CD8A SLC52A1 KRT5 SYNGR1 POMGNT1 KAT7 MAN1A2 ITGA8
BECN1 DEXI XCL1 MACROD1 SEMA3F CNOT9 AMT SOCS5 LRP5L KIF18B ALDH3A1 ZNF236 FLOT1 MYOD1 MSL2 TRIM58 RSF1 FADD RRN3 SRRM1 TRIP6 RMND5B ATF7IP SPRR1B MIS18BP1
SLC38A10 RAB27A PLAAT4 TBC1D9 TRIM62

Gene list: BRD-K41389177
